# MEAL FEEDING

Organism: Rattus norvegicus
Source: PTMsigDB
Category: sites that change under a treatment, curated by PhosphoSitePlus

Proteins with sites that go up (4):
- Akt1 (AKT serine/threonine kinase 1): S473 up; T308 up; PMID 16263769, 16920842
- Eif4g1 (eukaryotic translation initiation factor 4 gamma 1): S1147 up; PMID 16920842, 16263769
- Prkce (protein kinase C, epsilon): S729 up; PMID 15886222, 16920842
- Rps6kb1 (ribosomal protein S6 kinase B1): T412 up; PMID 16263769, 15886222
